CRCGN013_HEPG2_24H:M07
Homo sapiens, Harmonizome dataset Carcinogenome Chemical Perturbation Carcinogenicity Signatures

dipropylene glycol 40.4 um perturbation at 24 h in HEPG2 (Carcinogenome)

Set type: small molecule perturbation
Association: gene-small molecule perturbation associations by differential expression of gene following small molecule perturbation
Measurement: gene expression by L1000 assay

Increased expression (53):
HERC6, E2F2, PHKG2, INPP4B, CXCL2, NOTCH1, CDPF1, HLA-DMA, GPER1, ADAT1, AMDHD2, DYNLT3, PACSIN3, TBP, NUDT9, IFIT1, DNAJC15, CEBPD, ADGRG6, MCUR1, PRR15L, CBR3, ABCC5, PPARG, DDX43,
PKN1, DDX60, HEBP1, IKBKE, YTHDF2, NUP133, ANO1, FBRS, PPIC, KIF17, HSFX2, HSPA1A, ISG15, OAS2, PRELID3A, E2F8, NUS1, PRR13, ADAM10, TBC1D10B, STIMATE, RIGI, RANBP17, FAM120C, MICB,
SLC4A1AP, IFI44, PTPN1

Decreased expression (30):
- CDC20 (cell division cycle 20)
- CCNB2 (cyclin B2)
- FIS1 (fission, mitochondrial 1)
- DNAJA3 (DnaJ heat shock protein family (Hsp40) member A3)
- LDHD (lactate dehydrogenase D)
- DERA (deoxyribose-phosphate aldolase)
- DCK (deoxycytidine kinase)
- DHRS7 (dehydrogenase/reductase 7)
- CCNB1 (cyclin B1)
- TOMM70 (translocase of outer mitochondrial membrane 70)
- RHEB (Ras homolog, mTORC1 binding)
- ZNF586 (zinc finger protein 586)
- HMGCS1 (3-hydroxy-3-methylglutaryl-CoA synthase 1)
- CAB39 (calcium binding protein 39)
- AZGP1 (alpha-2-glycoprotein 1, zinc-binding)
- ZW10 (zw10 kinetochore protein)
- MAP4K4 (mitogen-activated protein kinase kinase kinase kinase 4)
- ATP6V1D (ATPase H+ transporting V1 subunit D)
- CRK (CRK proto-oncogene, adaptor protein)
- YME1L1 (YME1 like 1 ATPase)
- ELOVL1 (ELOVL fatty acid elongase 1)
- NOP53 (NOP53 ribosome biogenesis factor)
- OXA1L (OXA1L mitochondrial inner membrane insertase)
- LYZ (lysozyme)
- CASP7 (caspase 7)
- FABP5 (fatty acid binding protein 5)
- ST6GALNAC2 (ST6 N-acetylgalactosaminide alpha-2,6-sialyltransferase 2)
- GRWD1 (glutamate rich WD repeat containing 1)
- DNTT (DNA nucleotidylexotransferase)
- REPIN1 (replication initiator 1)
